Organism: Homo sapiens
Source: DSigDB
Evidence: expression signature from Connectivity Map microarrays

Up in HL60 cells (2):
PMCH VDAC3

Down in PC3 cells (1):
- CYP17A1 (cytochrome P450 family 17 subfamily A member 1)

Up in PC3 cells (1):
LINC00273

Compound: nipecotic acid
